Gene list: Diethylstilbestrol
Species: Homo sapiens
Database: Enrichr library Proteomics Drug Atlas 2023
Set type: proteins whose abundance changes after treatment with a compound
Resource: https://www.nature.com/articles/s41587-022-01539-0

Up-regulated or higher (143):
- SPEG (striated muscle enriched protein kinase)
- GEMIN6 (gem nuclear organelle associated protein 6)
- TANK (TRAF family member associated NFKB activator)
- ZFAT (zinc finger and AT-hook domain containing)
- MICOS10 (mitochondrial contact site and cristae organizing system subunit 10)
- CCDC85C (coiled-coil domain containing 85C)
- TMEM179B (transmembrane protein 179B)
- GK5 (glycerol kinase 5)
- PHPT1 (phosphohistidine phosphatase 1)
- ZNRD2 (zinc ribbon domain containing 2)
- ZNF16 (zinc finger protein 16)
- SKA3 (spindle and kinetochore associated complex subunit 3)
- ZCCHC24 (zinc finger CCHC-type containing 24)
- YAE1 (YAE1 maturation factor of ABCE1)
- STC2 (stanniocalcin 2)
- ICAM5 (intercellular adhesion molecule 5)
- GINM1 (glycosylated integral membrane protein 1)
- RASSF5 (Ras association domain family member 5)
- SUCO (SUN domain containing ossification factor)
- SEPTIN4 (septin 4)
- UBE2A (ubiquitin conjugating enzyme E2 A)
- CLU (clusterin)
- FZR1 (fizzy and cell division cycle 20 related 1)
- TSLIG1 (tRNA splicing ligase complex subunit 1)
- CD58 (CD58 molecule)
- ZNF354B (zinc finger protein 354B)
- ARHGEF35 (Rho guanine nucleotide exchange factor 35)
- SYN1 (synapsin I)
- TGFB1I1 (transforming growth factor beta 1 induced transcript 1)
- MUC16 (mucin 16, cell surface associated)
- NEIL3 (nei like DNA glycosylase 3)
- EVA1C (eva-1 homolog C)
- EPHA4 (EPH receptor A4)
- LMX1B (LIM homeobox transcription factor 1 beta)
- CCND3 (cyclin D3)
- GIN1 (gypsy retrotransposon integrase 1)
- CHCHD4 (coiled-coil-helix-coiled-coil-helix domain containing 4)
- DNLZ (DNL-type zinc finger)
- ZNF766 (zinc finger protein 766)
- ZNF136 (zinc finger protein 136)
- PIH1D1 (PIH1 domain containing 1)
- RNASEH2C (ribonuclease H2 subunit C)
- ERMARD (ER membrane associated RNA degradation)
- MT2A (metallothionein 2A)
- PLEKHG2 (pleckstrin homology and RhoGEF domain containing G2)
- KMT5B (lysine methyltransferase 5B)
- TMEM64 (transmembrane protein 64)
- ALPK3 (alpha kinase 3)
- HACD1 (3-hydroxyacyl-CoA dehydratase 1)
- PPP1R2B (PPP1R2 family member B)
- ZNF3 (zinc finger protein 3)
- ANKRD10 (ankyrin repeat domain 10)
- ADIPOR1 (adiponectin receptor 1)
- SYT17 (synaptotagmin 17)
- CYBA (cytochrome b-245 alpha chain)
- ABHD2 (abhydrolase domain containing 2, acylglycerol lipase)
- FAM110C (family with sequence similarity 110 member C)
- IGFN1 (immunoglobulin like and fibronectin type III domain containing 1)
- PSMC1 (proteasome 26S subunit, ATPase 1)
- MYH3 (myosin heavy chain 3)
- ZFHX4 (zinc finger homeobox 4)
- DHRS2 (dehydrogenase/reductase 2)
- BHLHA15 (basic helix-loop-helix family member a15)
- FUBP1 (far upstream element binding protein 1)
- CHPF (chondroitin polymerizing factor)
- POLR1D (RNA polymerase I and III subunit D)
- PIP (prolactin induced protein)
- PHLDB3 (pleckstrin homology like domain family B member 3)
- SUMO1 (small ubiquitin like modifier 1)
- ZNF639 (zinc finger protein 639)
- CDKN1A (cyclin dependent kinase inhibitor 1A)
- TFAP4 (transcription factor AP-4)
- CKM (creatine kinase, M-type)
- ZYX (zyxin)
- VIM (vimentin)
- ELFN1 (extracellular leucine rich repeat and fibronectin type III domain containing 1)
- SLC30A6 (solute carrier family 30 member 6)
- TROAP (trophinin associated protein)
- PKNOX1 (PBX/knotted 1 homeobox 1)
- DDA1 (DET1 and DDB1 associated 1)
- AEN (apoptosis enhancing nuclease)
- ZNF503 (zinc finger protein 503)
- PHLDA3 (pleckstrin homology like domain family A member 3)
- GSE1 (Gse1 coiled-coil protein)
- EPC1 (enhancer of polycomb 1)
- CST6 (cystatin E/M)
- CREB3L2 (cAMP responsive element binding protein 3 like 2)
- BSN (bassoon presynaptic cytomatrix protein)
- SC5D (sterol-C5-desaturase)
- MSX1 (msh homeobox 1)
- ZMYND19 (zinc finger MYND-type containing 19)
- PDP2 (pyruvate dehydrogenase phosphatase catalytic subunit 2)
- CAV2 (caveolin 2)
- KIAA1210 (KIAA1210)
- TACC3 (transforming acidic coiled-coil containing protein 3)
- TMOD3 (tropomodulin 3)
- MRPS11 (mitochondrial ribosomal protein S11)
- HIPK1 (homeodomain interacting protein kinase 1)
- NALCN (sodium leak channel, non-selective)
- CENPI (centromere protein I)
- FGF19 (fibroblast growth factor 19)
- AK2 (adenylate kinase 2)
- MAFK (MAF bZIP transcription factor K)
- OBSL1 (obscurin like cytoskeletal adaptor 1)
- ARL6IP6 (ARF like GTPase 6 interacting protein 6)
- MT1X (metallothionein 1X)
- PEX7 (peroxisomal biogenesis factor 7)
- PEX12 (peroxisomal biogenesis factor 12)
- ITGB1 (integrin subunit beta 1)
- STMN1 (stathmin 1)
- POLR3K (RNA polymerase III subunit K)
- VWA1 (von Willebrand factor A domain containing 1)
- USP19 (ubiquitin specific peptidase 19)
- ABCB1 (ATP binding cassette subfamily B member 1)
- RND3 (Rho family GTPase 3)
- IGFBP2 (insulin like growth factor binding protein 2)
- TP53 (tumor protein p53)
- MYH4 (myosin heavy chain 4)
- GRID1 (glutamate ionotropic receptor delta type subunit 1)
- TNFRSF10D (TNF receptor superfamily member 10d)
- DCAF10 (DDB1 and CUL4 associated factor 10)
- ZNF729 (zinc finger protein 729)
- TIPIN (TIMELESS interacting protein)
- PARPBP (PARP1 binding protein)
- CYP51A1 (cytochrome P450 family 51 subfamily A member 1)
- FOSB (FosB proto-oncogene, AP-1 transcription factor subunit)
- CRIM1 (cysteine rich transmembrane BMP regulator 1)
- FGB (fibrinogen beta chain)
- SPICE1 (spindle and centriole associated protein 1)
- KLHL23 (kelch like family member 23)
- MDM2 (MDM2 proto-oncogene)
- TMX2 (thioredoxin related transmembrane protein 2)
- TESC (tescalcin)
- RNF166 (ring finger protein 166)
- SYDE1 (synapse defective Rho GTPase activating protein 1)
- ZNF160 (zinc finger protein 160)
- CYP24A1 (cytochrome P450 family 24 subfamily A member 1)
- HES1 (hes family bHLH transcription factor 1)
- BAG3 (BAG cochaperone 3)
- PIEZO2 (piezo type mechanosensitive ion channel component 2)
- RNF4 (ring finger protein 4)
- COL6A3 (collagen type VI alpha 3 chain)
- F13A1 (coagulation factor XIII A chain)

Down-regulated or lower (146):
ABLIM3, ABTB2, ACY1, ADCK1, AGPAT1, AGRN, ANP32A, ARG2, ARHGAP28, ATE1, ATP6V0A1, ATP6V0D1, ATXN7L3B, B2M, B3GNT3, BCORL1, BEND7, BRK1, BRWD3, CALB2, CAMLG, CCDC91, CHAC1, CIAO2B, CNTNAP1,
COX16, CREG1, CTDSP1, CUX1, CYP2U1, DBNL, DEDD, DENND4B, DNAH9, DNAJB9, DSTYK, DTX3L, DUSP6, EMC10, ENPP5, EPB41L5, ETS2, EWSR1, FAM133B, FAM241A, FAR1, FBXL4, FBXL8, FMNL3, FURIN,
FZD3, GRN, HBA1, HECW2, HIPK2, HNRNPR, HOMEZ, HSD17B7, ICA1L, ICMT, IDH1, ITGB8, JARID2, JDP2, JPT1, KAT6B, KATNBL1, KIAA0232, KIAA1586, KLHL29, KPTN, LMTK2, MADD, MED31, MEF2A,
MPZL2, MRPL12, MRPL16, MST1R, MTA1, MYH15, NBEA, NEK3, NEU1, NKAPD1, NUB1, NUDT12, OGFOD3, P2RX4, PARP16, PDE2A, PDE7A, PDIA4, PGGHG, PLGRKT, PLIN2, PPP1R2, PRDM4, PRKAA2, RAB3IP,
RAD52, RAD54L2, RBPJL, REEP3, REPS2, RNF145, RNF223, RTN1, RWDD1, SAMD12, SCD, SCLT1, SEL1L3, SH2B3, SLC1A4, SLC4A3, SNAP91, SOCS2, TACSTD2, TAF4B, TM7SF3, TMEM128, TMEM177, TMEM260, TMEM39B,
TMT1A, TNNC2, TRIAP1, TRIM9, TRMT61A, TSKU, TSPAN9, UTP23, VCPKMT, VHL, VPS54, XIRP1, ZDHHC23, ZGRF1, ZNF428, ZNF444, ZNF511, ZNF628, ZNF652, ZNF669, ZNF839
